# LJP005 HCC515 24H-dasatinib-3.33

Organism: Homo sapiens
Source: Enrichr library LINCS L1000 Chem Pert
Set type: genes differentially expressed after treatment with a drug or compound
Resource: https://clue.io/

Up-regulated or higher (124):
ABAT, ALDH1A1, ALDH2, AOX1, ASAH1, ASMTL, ATP2A3, BASP1, BCL3, BPIFA1, C3, C5, CA12, CAPN1, CAT, CD46, CEBPD, CFB, CFD, CLU, CPS1, CTSB, CTSH, CYB5A, CYP4B1,
DDX17, DDX42, DEFB1, DPP4, EFNA1, EIF4B, ENPP2, EPHX1, ERBB3, ERMP1, FGA, FGB, FGG, FGL1, FN1, FOXO4, FTH1, FXR1, GLUL, GOLGA8A, GOLGA8B, GOLGB1, GPX2, GRB14, GRN,
GSDMB, GSTA1, H2AC6, H2BC5, HDLBP, HERPUD1, HGD, HSD17B4, IFIT1, IGKC, IRF9, ISG15, KLHL24, MAGED2, MAOA, MLPH, MME, MSMB, MUC1, MVP, NAT1, NDRG1, NEAT1, NFIL3, NNMT,
NPIPA1, NR3C1, NUPR1, PBXIP1, PCK2, PDZK1IP1, PECR, PENK, PGGHG, PKD1P1, PLA1A, PLD3, PLS3, PLXNB1, PLXNB2, PROM1, RARRES1, RELB, RPL31, RPS6KA2, RSRP1, S100P, SAT1, SCD, SCNN1A,
SELENBP1, SERPINA1, SERPINF1, SGK1, SHANK2, SLC1A1, SPATA20, SULT1A1, SULT1C2, SYNE2, TESC, TM4SF4, TM7SF2, TMC5, TOX3, TPP1, TPST2, TRIM8, TYMP, VNN1, WDR13, XBP1, ZBTB18, ZNF91

Down-regulated or lower (76):
TIAM1 SOX17 CCNB2 JUN B3GALNT1 GPRC5A LYPD1 SRRM1 NXT1 IER3 ITM2A TNC FOSL1 NFIB USP1 CCNE2 EPHB2 BUB1 IER5 BTG3 SPON1 SNRPG YKT6 TPX2 ARL4C
GLIPR1 ALDH1A3 FABP7 DUSP6 ZFPM2 ANXA1 CCNA2 ANP32E BIRC5 EMP1 PLAU UPP1 MALL TOP2A SAP30 MCM6 PLAT PCLAF PHLDA2 LGALS1 STK17A GAL CXCL8 CENPA MDK
RRM2 MLLT11 KIF14 EZH2 FXYD5 UCHL1 EIF4E APOBEC3B GINS1 CDC25A HK2 GAPDH PDLIM3 KLK6 NIBAN1 FABP5 MFAP4 AREG TMEM158 CDCA4 CCND1 HOPX CCL2 CENPU RANBP1
ZFP36L2
